Gene list: BC-20-WA90_0.1uM
Species: Homo sapiens
Database: Harmonizome dataset NIBR DRUG-seq U2OS MoA Box Gene Expression Profiles
Description: Dose=0.1uM, Smarca2-IN-7, ATPase SMARCA2, SMARCA4 Inhibitor targeting SMARCA2, SMARCA4 (Novartis, 145986542)
Link: https://pubchem.ncbi.nlm.nih.gov/compound/145986542
Set type: drug perturbation
Association: gene-drug perturbation associations by differential expression of gene following drug perturbation
Measurement: gene expression by RNA-seq

Increased expression (150):
CLPTM1L, ATP5MC1, TMEM258, FAU, POLR2L, PSMB6, MRPL52, RPLP2, ATP5MF, ROMO1, PSMB3, NAA38, RPLP1, RPL36, RPL35A, UBA52, NDUFA11, TMSB10, NDUFA9, COX6B1, COX5B, RPS15, ATOX1, COX6A1, RPS27,
LAMTOR4, RPL28, RPS9, NDUFB11, UQCR10, RPL35, IL34, LAGE3, MRPL41, CCDC167, SNX8, PFDN5, ELOB, UBC, TIMM10, RPS17, BOLA2B, SNRPD2, RPS10, RPL18A, RPLP0, NDUFS7, UBB, COX7A2, GPX4,
TMEM219, POLR2I, DMAC1, NME1, LSM7, RPL18, MRPS21, C19orf53, RPS5, RPL13A, RPL30, TMEM205, NHP2, RPL37, MYEOV, NDUFB10, ECI1, UBL5, NDUFA3, MTLN, RPL41, CENPX, NDUFB8, CCDC142, SSNA1,
ATP6V0B, SNU13, YIF1A, RPP21, RPS19, RPS28, RPS16, DPM3, HSPB1, RPS21, TSTD1, OST4, TMEM256, UQCRQ, RPL32, VPS28, BUD31, NENF, JPT1, PLK5, NME4, PHPT1, NDUFB7, GSTP1, SSR4,
HIGD2A, C12orf57, CNFN, SYCE1L, POLR2F, MRPL40, MIIP, POLR2J, DDTL, NDUFA13, COX4I1, RPL19, TARBP2, NDUFS8, RPL15, NDUFB9, RPS11, ANAPC11, NF2, S100A9, ZNF90, TMEM160, C19orf33, NDUFS5, A1BG,
SIVA1, MCRIP1, BIRC5, RPS18, RPS15A, CENPM, MZT2B, BCL7C, GUK1, MGST3, UPP1, PRDX5, PTGES2, UQCC2, DTYMK, ZNF593, TBCB, RNASEH2C, FAAP20, HSD17B10, ZNHIT1, CISD3, SNRPA, MZT2A, POLD2

Decreased expression (74):
NFKBIA, RPL11, RXYLT1, CRYAB, HRNR, COL1A1, LRRC37B, CPA4, SERPINH1, FSTL1, PPDPF, SAV1, KRT75, WNT11, ALDH9A1, MCAM, PRAME, DOCK2, KRT81, TPM1, KLK6, TARDBP, HAPLN1, RNF11, PALLD,
IFNGR1, GSTM4, SUGCT, PKIB, PMEPA1, MAGED1, IRS1, DCBLD2, STEAP3, HNRNPA2B1, TRIM16, PCLO, STYXL1, SF3B6, COL8A1, SPARC, CDC42BPA, GFM2, NOLC1, L1CAM, ACTN1, EVA1A, STX3, RBPJ, SH3BP5,
RIC8A, NDN, BRF2, USP9X, CXCL14, NPPB, FN1, LPCAT4, IFT20, CNN3, BEX2, UBAP2, TPST1, CTBP2, TNNT2, KRT34, TM2D2, PHLDA1, FRMD5, LCK, LGMN, CLDN4, ST6GALNAC5, CREB3L1
